type 2 diabetes mellitus DOID-9352 mouse GSE54917 sample 614
Mus musculus, Enrichr library Disease Perturbations from GEO

Study: GSE54917
Set type: genes differentially expressed in disease samples or models against controls
Resource: http://www.ncbi.nlm.nih.gov/geo/

Up-regulated or higher (296):
Aff1, GM19651, Pnmt, 9530006C21Rik, Gucd1, Dnase2a, Pdgfc, Angptl3, 9430034N14Rik, Tmem191, H2-Q4, Nfkbiz, Prxl2a, Acp5, Abi1, Rassf4, Dhdh, 5330406M23Rik, Gm19710, Golm1, Tmem59, Hsd17b12, Igsf8, Map2k3, 2810416G20Rik,
Tro, Trarg1, Anxa11os, Tmem82, 4933421D24Rik, Pde4dip, Lmo4, Fam107a, Zmym5, Klhdc7a, Ube2u, Gramd1b, Rc3h1, Zfp503, DUSP13, Galnt15, C77673, Trf, Snx2, Scd1, Wfdc21, C77070, 5033430J17RIK, Kcnn2, 2310015A10Rik,
1810010H24Rik, Mup1, Fnbp4, Fah, Tbc1d1, Ifi27l2a, Ppp1r1a, Doc2b, Tfcp2l1, Mid1ip1, Acr, Chac1, 1700100M05Rik, Tmem117, Tfrc, Cdo1, G0s2, Cyb5a, 4833432E10Rik, Sry, Mettl21e, Slc1a5, Cyp2e1, Lsm4, Adhfe1,
A830092H15Rik, Dbp, 1700037F03Rik, Fasn, Prkar2b, Adipoq, 1700012D01Rik, Klk1b27, Asns, Tmem45b, Ppm1k, Sox6os, Gadd45a, Prss27, 5730406G12Rik, Adcy1, Hmgb3, Gnmt, Asb15, AI480526, 2610035D17Rik, Sntb1, Smarca2, Sprr1b, C8b,
Gas5, Gphn, Insrr, Klf12, 5830454E08Rik, Cirbp, Zfhx3, Ctxn3, 6030422H21Rik, AW050198, Il6ra, Dpp8, Glb1l2, AI428301, Man2a2, Wnt4, Gse1, Cfap36, Reep1, Cdkl4, Hlf, Stx16, 1110014L15Rik, Peg3, H60b,
Csad, Clk1, Lgals4, Acaa1b, Commd3, 2610011E03Rik, 2310007J06Rik, Lgals3, Lsm14b, Bnip3l, Retn, Slc36a2, Slc7a8, Hacd2, Dusp7, Klk1b26, Gnai1, C77649, 4930513N20Rik, Egfl7, Srsf7, Aldh3a1, Musk, Fbxo9, Lep,
Mthfs, Cytl1, Tbx15, Sprr1a, AL023051, 8430429K09Rik, Spa17, Rpl22l1, D030002E05Rik, 4832441B07Rik, Ca5b, Rbp4, 1700052I22Rik, Dbt, Slc30a2, Ear14, 5730433N10Rik, Gm16364, Mybph, BB144871, H2-Q10, BC025933, Chst1, Vmn2r42, 2810001A02Rik,
Gabrr2, Egfbp2, Nckap5los, Prom1, 1700023F02Rik, Dnph1, 4122401K19Rik, 5830407P18Rik, 4932414N04Rik, Cfd, Zim1, Dram1, 4933431G14Rik, Prima1, Arrdc2, 4933436I01Rik, Cdh4, Alkbh3os1, Rhbdl3, Tnp2, Egr1, Hp, 1700092E19Rik, Ubd, Apobec1,
Uxt, Pde3b, Tfdp2, H3c11, Uimc1, Sult1a1, 1700003F12Rik, Rnf125, Cntfr, Epop, 2810047F03Rik, Neat1, B930042K01Rik, 2510016G02RIK, Pex39, 4933431K14Rik, Msi2, Xpnpep3, Cblif, Spaca7, Eif2ak2, 1810055G02Rik, Slc2a3, Mocs2, Acer2,
Fancd2os, 2310065F04Rik, LOC102634580, Acvr1b, Mocs1, Gadd45g, Gm9757, Cecr2, Mal, Hoxb5, Aldh1a7, Glt28d2, Tango2, Kcnb1, Gpt2, Phf7, Spns2, Klf15, LOC74457, Coq2, Pik3r1, Stac3, Senp2, Apob, D230040A04Rik,
8430437O03Rik, Cd163, Cebpa, Mbip, Ddah1, Cidea, Cyp2f2, Ccdc192, Prss39, Atp11b, Rap1gap, Pdp1, Lcn2, Cd27, Set, Uri1, Kcnip2, 1500015A07Rik, Apobec3, Mmd, 2510019K15Rik, Cd1d1, Eif5, Ncmap, Usp2,
Msc, Bmf, Fcna, Tbata, Tac4, Tecpr2, Pygl, 9430098F02Rik, Wbp1l, H2bc21, Ltv1, Nfil3, Krt73, Ppp1r3a, C430003N24Rik, Arrdc3, Prodh, A830039N20Rik, Ctcflos, Flvcr1, D930003E18Rik

Down-regulated or lower (304):
Ube2o, Teddm2, Igtp, Akap12, Them6, Insig1, Ttc12, 4632427E13Rik, Stom, Tpra1, Prkaa1, AI118078, Zfp27, Mrgprh, 6030439D06Rik, Ctnna3, Tspan6, Cstf2t, Cand2, Cd44, Parp10, Exph5, Daglb, 1110035E04Rik, Cdk18,
Myod1, Wdr89, Rab26os, Mrtfa, Ift122, Foxl1, Rab20, Thpo, Id3, Dkk3, Slc10a3, Hhatl, Klf2, Slc1a1, Miga2, AA407782, Trmt5, Zfp568, Tuba1c, Junb, Chid1, Cdc25b, Marcks, Tmem131l, Notch3,
Gm15122, Plekhb1, Kbtbd4, Kcng4, Map1b, Slc20a1, Pde4a, Gm19966, Irx3, Ppp1r3d, Cox8c, Nhlrc1, Irgm1, Xbp1, Ar, Mc5r, Il15, Cerox1, Cd93, Ahnak2, Crlf1, Cep170, Abca7, 4930412F12Rik, Rgcc,
Garem1, Atf3, Col6a2, 4932439E07Rik, Plekhf1, Tspan8, Eda2r, Asl, Crispld2, Ctu1, Mss51, Lrp10, Ddit4l, Fam209, 4833406M21Rik, Slc15a4, AI317395, Dnajb1, Tnfrsf23, Gem, Polr2h, Grk1, Defa-rs2, AI117581, Cyp4f39,
Nt5dc2, Slc4a3, Nedd9, Foxn2, Klf4, Mogs, Dctn1, Mad2l1bp, AW146154, Cd248, Zdhhc14, Gnai3, Pdpn, 2310030G06Rik, Ccdc117, Pnck, Ptpn3, Tcim, Tmem204, Arl10, Gm14322, Emilin2, Dhx37, Hsd3b5, Tmem185b,
Rasd2, Kidins220, Kremen1, Gm1995, 1700001O22Rik, Scpep1, Pet117, Mus81, D3Ertd34e, Cpeb1, Nr4a1, Angpt1, 6430548M08Rik, Mrm1, Aebp1, Usp28, Acsl3, Magohb, Socs2, Shisa2, Coq10b, Cmtm8, Fam110b, Pomgnt2, Carns1,
Slc4a4, Arhgef10l, Mrm2, Zfp954, Ranbp6, Itpkb, Klhl40, Cbr2, Grin2d, Gck, Btnl9, Nr4a3, Abcb9, Cyfip2, Ripor2, Bmp2k, Chad, Irgm2, Agt, Ky, 9130004J05Rik, Lncpint, Pax7, Kbtbd3, Fam234a,
Hspa1b, 9430041P20Rik, Tnfrsf12a, Bcl6b, Ociad2, Col6a3, Plekhm2, Lgmn, Ninj1, Asb18, F2r, Pld3, 1300002E11Rik, Id1, Cd68, Paqr9, Fbxl15, Spry4, Abtb2, Actc1, Gng11, Gmnn, Esrrg, Tbc1d4, Gramd2b,
Dach1, Prickle1, Noxred1, Man2b1, Med31, Ccn5, 2210019G11Rik, Kdr, Ppargc1b, Lcmt2, Klhl30, Pls3, Gimap6, Il12a, Fbn1, 4921524J17Rik, Asah1, Irs1, Mpped2, Frrs1, C1galt1c1, Antxr1, Arhgap44, H2ax, Hsp90aa1,
Comp, Tshz1, Fzd7, Ebp, AI429363, Cmtr2, St8sia5, Sertad4, Myadm, Fosb, Actg1, Fos, Ankrd37, Phospho1, Cnksr3, P4ha2, Tm2d3, Inpp4b, Azin1, Marco, Vtn, Pwwp2b, Bag3, Ubiad1, Zfp770,
Apold1, AI481207, Slc71a2, Lgals3bp, Slf2, Basp1, Mob3a, Wwtr1, Slc7a2, Trmt61a, Slc26a6, Gfpt2, Xirp1, Fosl2, Ppp1r27, BC068281, Leo1, Grb14, Lgi2, Ppp1r10, Slc25a25, Otud1, Mettl8, 2310057M21Rik, Ccn2,
Atp6v1a, Uchl1, Ndn, A130004G11Rik, Htra4, Wls, Wdr59, Sfxn3, Tmem37, Dnm1, Rnf26, Dpysl3, Cnpy4, Prelp, Polrmt, Rbp7, Cdh23, Ankrd1, Mypop, Dusp1, Zfp932, Rab33b, Tango6, Pde10a, Pkdcc,
Emp1, Mettl18, Zbtb1, Aqp7
